# Fenbendazole-375 mg/kg in Corn Oil-Rat-Liver-1d

Organism: Rattus norvegicus
Source: Enrichr library DrugMatrix
Set type: genes differentially expressed in rat or human cells and tissues after a compound
Resource: https://ntp.niehs.nih.gov/drugmatrix/

Up-regulated or higher (311):
Creg1, LOC364802, Slc3a2, Vtn, Pex11a, Rps20, Mdh2, Timm13, Grpel1, Abcb6, C5h1orf210, Lrp11, Nr1h3, Srsf11, Popdc2, Akr1c14, Cox14, Enpp2, Serpina10, Cmc1, P4hb, Tarbp2, Mecr, Tgfbr1, Nnt,
Cela1, Mterf4, Plac8, Nudt7, Arf4, Immt, Gjb1, Map2k5, Canx, Maob, Ttc1, Rnf5, Ldhal1, Psma4, Clu, Fmo5, Slc22a7, Acat1, Acadm, Tmt1a, Selenbp1, Azgp1, Dusp7, Mrps33, Acsl1,
Pabir1, Asns, Pnpla2, Mrps23, Pgam1, Cox5a, Cyp7a1, Pfdn1, Psma1, Cept1, Uqcrh, Cyp2c22, Sod1, Bcap31, Fgf9, Tmem50a, Asgr1, Vdac3, Ppcs, Tmem14c, Hmga2, Tm4sf4, Aldh3a2, C4bpb, Eif2s1,
Urod, Cmbl, Adra2b, Ahcy, Rps3a, Fmo1, Rnf128, Hacl1, Bri3, Acadvl, Rpl10, Pnrc2, Prdx1, Rpl10a, Gfm1, Mlycd, Stmp1, Mgat1, Adora3, Aig1, Acsm2, SULT1C1, Ehhadh, Cpt2, Il1rap,
Osbpl9, Pop5, Rps11, Mrpl32, Crat, Hspa8, Ddx27, Tor1aip1, Gck, Cbs, Ldha, Rdh11, Retsat, Psme2, Ttn, Jagn1, Naxe, Tspan12, Nipsnap3a, Hspe1, Ppp1cb, Acaa1b, Acaa2, Acadl, Gys2,
Selenop, Hprt1, Abcd3, Gchfr, Tmed2, Tyrobp, Eif4ebp1, HSD3B, Timm10b, Acox1, Akr7a3, Cxcl9, Eif5, Fads1, Pyroxd2, Rps19, Smad5, Mst1, Sar1b, Nqo1, Ccl6, Rab5if, Ephx2, Gstm1, Nedd8,
Gadd45a, Cyb5a, Apoa2, Pfkfb1, Acp2, Fabp7, Pgrmc1, Lage3, Usp18, Babam2, C1qb, Inhbe, Cyp1a1, Dusp11, Pttg1ip, Mmp2, Echdc1, Pnp, Ube2b, Crot, Rdh16, Use1, Pon1, Hspbp1, Auh,
Ggh, Mrpl17, Cpt1a, Timm23, Prx, Spp2, Pecr, Psmb7, Ywhah, Emc3, Zfp354a, Pcca, Gsta2, Iftap, Stradb, Ap2m1, Tmem256, Ebpl, Scp2, Lamp1, Marchf6, Ppm1b, Rps6, Exosc4, Smim7,
Glod5, Vnn1, Skic8, Atp5mc2, Cnn3, Micos10, Pemt, Gars1, Tpt1, Arf5, Selenow, Cavin3, Ndufa10l1, Clec4f, Cyp2c6, Hadhb, UGT1A6, Smim14, Ceacam1, Hadh, Rpsa, Stbd1, Psma6, Acsl4, Hmgcs1,
Decr1, Mtarc1, Pbld1, Gdi2, C9, Mrpl16, C1qc, Psme1, Ppp4r3a, Glyatl2, Herpud1, Ces1c, Smim8, Sdf4, Rpl39, Alad, Proc, Cidea, Sec11a, Churc1, Hdac1, Apoc1, Nipsnap1, RGD1561181, Sod2,
Dhdds, Hsd17b2, Slc16a1, Slc27a2, Bsg, Rab11a, Ndufb11, Adi1, Tprg1l, Dpys, Adtrp, Banf1, Khk, Ctsl, Psph, Tfrc, Cops9, Mbl1, C1qbp, Rps15, Ugdh, Pdia4, Cdh1, Hypk, Isca2,
Rbis, RGD1564906, Haao, Hsd3b7, Npc2, Plekhb1, Atp5pb, Tsku, Nr1i2, Rpl6, Bola1, Vps29, Nupr1, Enc1, Uqcrc2, Fcgrt, Snx3, Sec23b, Cyp2c11, Cltc, Pon2, Nit2, Cr1l, Slc25a20, Ndufa5,
Asgr2, Cops4, Pkdcc, Gemin6, Cstb, Slc39a8, Tmem205, Nlgn2, Dram2, Nptxr, Slc2a2

Down-regulated or lower (289):
Ppdpf, Ang, Stmn1, Fbxo7, Idi1, Plpp3, Sephs2, Fbxo9, Id2, Tars1, Nop53, Serpina3c, Gucy1b2, Pck1, Rbm39, Ugt2b15, Gckr, Wbp1l, Serping1, Echs1, Trap1, Mpdu1, Pklr, LOC120101643, Cox7b,
Gstt3, Atp6v0b, Ctsc, Hibadh, Asic3, Vkorc1, Tbca, Ndufb5, RGD1565889, Dlc1, Slco2b1, Abcc6, Pgap6, Abca8a, Cyp3a18, Hal, Slc25a30, Gsta3, Mgat4b, Fetub, Smpd1, Cfi, Napa, Fgb, Stac3,
Fam120a, Cd36, Srrm2, Prodh2, Ephx1, Serf2, Sc5d, Gnb1, St3gal6, Grhpr, Rpl23, Cyp3a23-3a1, Rrp7a, Ran, Apoa5, Icam1, Uox, Rdh5, Ppp1r3c, Bkgd, Avpr1a, Plaat3, Gnpnat1, Notch2, Zfp36l1,
Cyp17a1, Macrod1, Serpina3n, Cp, Klkb1, Abi1, Col18a1, Itih4, Atp5f1a, Sdf2l1, Nrep, Ethe1, Copz1, Nudt4, Ebp, Isyna1, Plk2, Ntmt1, Dgat2, Psmb10, Serpina3m, RGD1309362, Ca3, Serpind1, Psmb4,
Ammecr1l, Clpx, Selenof, Nob1, Ndufa3, Rnase4, C4bpa, Txnip, Erp29, Alb, Mgst1, Atp5mc3, Oaf, Eci3, Cdo1, Tmem97, Aldh6a1, Gnmt, Sparc, Comt, Enpp3, Cycs, Lhpp, Cisd1, Pgk1,
Sult1e1, Ppa1, Lrp1, Ier2, Crem, Prkd3, Sds, Acta2, Lypla1, Cyp4f6, F10, Pts, Apoe, Fam98a, Pmvk, Cpb2, Mal2, Cxcl12, Serpini2, Tst, Wfdc2, Fahd1, Sert1, Gc, Srsf5,
Rbp1, Stard10, Fabp1, Prph, Hp, Hebp1, Nr1h4, Cdc50a, Ddc, Dhtkd1, Apcs, Sult2a1, G6pc1, Hrg, Gls2, Slc19a2, Ninj1, Ibsp, Arhgef19, A2m, Cyp2a2, Bmal1, Gbe1, Pigl, Txn1,
Spc24, Lgals8, Psmb3, Tmem176a, Zfand6, Mpc1, Ndufv2, Mrfap1, Lipc, Aspg, Cd302, Dnase1l3, Gspt1, Larp4b, Hao2, Anapc11, Amfr, Alcam, Rps17, Rps8, Srd5a1, Bckdhb, Son, Ccdc47, Fbp1,
Tln2, Glul, C3, Pdia3, Ces1e, Agpat2, Fasn, LOC100125365, Pxmp2, Hspa5, Sdhb, Pccb, Mgmt, Dab2ip, C17h6orf62-ps1, Adh1c, Ybx3, Gk, Tsc22d1, Tmed7, Slc10a1, Pah, Mif, LOC685548, Fahd2a,
Dnajc9, Mrps5, Prelid1, Slc37a4, Eef1g, Optn, Pacc1, Pdia5, Ugp2, Slpi, Cth, Cyp1a2, Cyp51, Ltap1, Xylb, Mpnd, Akr1a1, Dars1, Nit1, Cideb, Psmg1, Pnrc1, Swi5, Mat1a, Gne,
Tuba1b, Adipor2, Vamp4, Rcbtb2, Insig2, Cdk1, Slc25a25, Egfr, Katnbl1, Rcl1, Rpl32, Ghdc, Ankrd13c, Copb2, Rida, Rarres2, G0s2, Insyn1, Orm1, Cyp2f4, Sec22b, Sumo3, Lcat, Tram1, RGD1565157,
Hnrnpk, Cyp2e1, Osgin1, Shmt2, Anapc2, Eef1b2, Tmem150a, Otc, Xpo7, Acly, Kcna2, Dio1, H1f0, Mtarc2
